# CSDE1

Organism: Homo sapiens
Source: Harmonizome dataset CM4AI KOLF21J CRISPRi Gene Perturbation Atlas
Set type: gene perturbation
Association: gene-gene perturbation associations by differential expression of gene A following perturbation of gene B
Measurement: gene expression by RNA-seq

cold shock domain containing E1, RNA-binding.  (NCBI Entrez Gene Database, 7812)

Increased expression (235):
CCDC78, CXCR6, A1CF, DAO, GFRAL, GP1BA, FAM209A, PLEKHS1, SH2D7, PSCA, TMEM100, GCGR, SDR16C5, MAG, IL18R1, SYT5, MEIOSIN, CCNB3, FER1L6, SIRPB1, PLVAP, ACTL10, PZP, MILR1, HLF,
PGAM4, FGD2, VWA5B2, PPARGC1B, NANOS2, GNLY, KNG1, OR2J3, S100A3, S100A5, SPINK13, B3GNT6, PTGS2, JCHAIN, OR6J1, CPLX3, ATP1A4, CPB2, LRRC56, OLIG3, OPRL1, GPR26, TNFAIP1, OTUD6A, TRAT1,
PTGER3, GNAT1, C1orf141, SP5, CIMIP4, ST6GALNAC2, MYH8, ACER1, HTRA4, SPATA31C1, SPATA31C2, SLC2A2, C1QTNF9B, ASB9, STYXL2, GASK1B, OR2I1, TEX53, PRR20G, CPNE8-AS1, MDFIC2, H1-8, CFAP97D1, RTL5, CALHM5,
MYPN, TTR, NHLRC4, IL6, COXFA4L2, OR51B5, OR7C1, IRF5, TLE6, PTPRH, PTPRC, COL23A1, ZNF250, ABCA9, ABCA8, NDP, PABPC1L2B, OR2D2, CLEC17A, PLB1, S100G, ARMS2, PCDHA7, FGF7, LMOD3,
GP5, HLA-DQA2, PTPN20, SLCO2B1, BRD1, RSAD2, FNDC8, VAX2, PKDREJ, HTR1B, PMP2, DES, ZMYND10, HSPB2, FIGLA, DLX3, CDRT15L2, CATIP, PLA1A, BAHCC1, CCL17, TREH, CPA4, TDRD10, MRLN,
CLRN2, ANKS4B, CRYBB2, RETNLB, P2RX2, BTNL8, IFITM5, FATE1, SYNE3, OTC, FANCA, POTEF, APOL3, RNASE6, PHOX2A, PHACTR3, CCDC166, HRAS, CASQ2, TMPRSS13, OR10G3, ICAM2, GPR179, TICAM1, SCIN,
GPT, CPN2, GPR12, C10orf105, RNASE7, NLRP4, CSF1R, MT1M, RPL7L1, C1orf202, PLPP5, ZNF721, QRSL1, NFATC2, NUP93, ATP8A1, ATF2, AMD1, SYN2, MRPS28, THAP11, PRPF19, RNF41, SLC23A1, CCL25,
SPDYE3, CNKSR3, FHL3, ARHGEF25, CLCN5, RPUSD4, ALG5, PHLDB3, PROM1, CHMP5, PCDHGA2, ZBTB42, PRKRIP1, TFCP2L1, TAFA2, OAT, EXD2, TNK2, NCBP2AS2, GINS4, IBA57, NALF1, RAMP2, SPX, ETV7,
TMEM45A, ADAMTSL3, REL, CNBP, DCLRE1A, WDR77, PHACTR1, ISCU, H2BC9, MCF2, CEP55, EID1, ZNF85, RAP1GAP, UPP1, EPB41L4A, RMND5A, TBC1D19, UBL7, FAM171A1, TIMM23, PISD, CCDC74A, ZCCHC4, CATSPERG,
OSGIN2, RRP1B, SYT3, SPMIP11, ELAPOR2, COL1A1, CRK, STAC2, SLIT3, SCN1A

Decreased expression (157):
CSDE1, TGFB3, LIN37, CD164L2, ACMSD, NCR1, IAPP, FGF18, CACFD1, MYH2, TMEM106C, MED8, LYNX1, ANKRD62, ABHD1, STMN1, CCDC38, CLNK, PDE8B, UTRN, GTF2H2C, LOC105378220, CIROZ, SNX6, C17orf114,
H3C13, CFAP299, NSG2, H3-3A, SLC2A7, PDE1B, GZMM, MSX1, CLIP4, LRRTM1, PLIN1, ADAM33, TMEM150B, RBBP8NL, DAW1, ZCCHC18, SPHKAP, ALDH3B1, CFAP47, C11orf96, ZPBP, CBX8, NLRP14, NACA2, SSTR2,
PCDHGB6, SLC31A1, STC1, SHISA9, SLC34A2, VILL, SLC61A1, ASF1A, SLCO5A1, BSG, BRME1, SHPK, NFIA, MAP3K13, SGPP2, TSSK3, CALD1, NCOA3, TFDP2, HMGB1, KRT8, ZC3H12B, VARS2, PRRG2, DPY19L3,
NPC2, GMEB1, AAGAB, TROAP, SEPTIN11, AMBRA1, EME2, STXBP1, PUS7, LSM4, DTD1, CIDEB, KDM6A, WDR44, EIF4A2, RRP15, ATP2A2, GPC4, SAMHD1, TATDN3, MRRF, DNAI1, SEMA3G, SSNA1, MTHFD1L,
ADGRL3, XTBD1, SLC25A5, RASD1, ADRB2, HDGFL2, ZFAND6, TIMM17A, SETD6, HSF1, PPA1, NABP1, CACHD1, SLC30A1, GALNT17, RELA, FRS3, MACF1, ID1, PPP3CA, ZNF41, RUNX1T1, ARL6IP4, ZNF723, SEC62,
RIMS2, ADD3, CTNNA3, SNAI1, PHF21B, NRBP2, GK5, PPP1R21, COX20, UBE2G1, TMEM229B, SLC31A2, UBE2B, ETFDH, LMAN2, CLOCK, HNRNPK, MDK, GNAQ, PNPLA3, BST1, DCXR, AKAP13, CRISPLD2, PLCXD2,
GAS7, ARRDC1, TMSB4X, BCHE, CISD2, PTMS, MRPL20
